Chlorpromazine-18 mg/kg in Water-Rat-Liver-0.25d
Rattus norvegicus, Enrichr library DrugMatrix

Set type: genes differentially expressed in rat or human cells and tissues after a compound
Resource: https://ntp.niehs.nih.gov/drugmatrix/

Up-regulated or higher (362):
Papss1, Fbxo9, Cpn1, Zfp354a, Pnp, Bcap31, Clcn1, Rps3a, Rpl6, Taldo1, Phb2, Hp, Slc7a12, Myd88, Capn9, Slc10a1, Cycs, B3gnt7, Tnfrsf11b, Pabir1, Polg2, Fads1, Ndufb7, Capn15, Hmga2,
Serpina3m, Psmg1, Pdia4, Gfm1, Kmt2b, Banf1, Steap3, Eef1b2, Mrnip, Slk, Lage3, Depp1, Ube2g2, RGD1561181, Sert1, Abcb11, Ephx1, Spon2, Copb2, Stat3, Il1a, Chrna1, Hnrnpk, P4hb, Uxt,
Bach1, Timm17a, Tat, Vps51, Calm2, Me1, Ssna1, Avpr1a, Aox1, Gpha2, Slurp1, Ndufb5, Hspe1, Vamp4, Cyp1a1, Pgrmc1, Pgap6, Tnf, Ces1c, Rrp7a, Crebbp, Pcsk7, Adtrp, Tm4sf4, Insig2,
RT1-Da, Clpx, Anapc2, Mst1, Canx, Atp5po, Dars1, Vkorc1, Slpi, Wbp2, Cyp17a1, Pld2, Psmc1, Echs1, Nr1h4, Atf3, Lamp2, RGD1309362, Adam10, Acox2, Retsat, Vdr, Crat, Sephs2, Abcc6,
Ccng1, Rbm8a, As3mt, Fabp1, Fmo1, Asic3, Sult1c2a, C4bpb, Pgk1, Gars1, Npm1, Mrfap1, Gldc, Il6r, Rai14, Gatad2b, Rpl29, Slc6a18, Nnt, Gstt3, Tmem126a, Fetub, C4bpa, Cyp3a18, Atp5pb,
Uox, Eif3g, Sstr2, Apoa1, Arhgef12, Dennd5a, Katnbl1, Eif3a, Ptpa, Gadd45a, Slc7a9, Cdc45, Dusp2, Kcna2, Mobp, Leng9, Map3k12, Prdx1, Cp, Rps19, Rpl18, Pcmtd2, Tsc22d1, Ptpn7, Sars1,
Adra1b, Cxcl1, Kctd6, Cyp2e1, Cxcl12, SULT1C1, Ca3, Atp5mf, Flna, Sumo3, Nsa2, Spp2, Mbd3, Sigmar1, Aard, RGD1565889, Pigr, Chac1, Rps20, Agxt2, C3, C8b, Ap2b1, Scn4a, Xirp1,
Ldha, Mgat3, Sec11a, Dapk1, Zfp36l1, Cox14, Rnaset2, Sult1b1, Cib2, Rpl32, Sorbs2, Csad, Vmp1, Acta2, Mgat1, Pkn3, Cyb5a, Nudt7, Slc14a2, Pola2, Fth1, Psmb3, Adh1c, G0s2, Marchf9,
Foxn3, Kcnt1, Reep6, Smad5, Dlc1, Ctsl, Sh2b1, Tmem14c, Rpl10a, Rab5if, Abtb2, Ppcs, Pold4, Vps33b, Ndufaf8, Slc27a2, Sik1, Apoe, Srsf11, Slc22a1, Psmd4, P2rx2, Tacr1, Setd1a, Dio1,
Snrnp25, Chst10, Hrg, Sult2a1, Arg1, Pah, Ran, Araf, Cmc1, Hadhb, Pkd2, Faap24, Cyp2c6, Timm13, Pck1, Slc37a4, Cnot10, Pcna, Igfbp3, Gne, Nradd, Dnajc3, Tln2, Mapk14, Atp5f1a,
Txnip, Acsl1, Inhbe, Ppp1r3c, Nupr1, Cyp1a2, Dpp4, Cyp7a1, C9, Mrps16, Slc38a2, Mif, Psat1, Kynu, Ephx2, C18h18orf32, Gstm1, Jtb, Slc25a3, Txn1, Foxa3, Prdx2, Itih3, Ntaq1, Nedd8,
Fgb, Gorasp1, Babam2, Herpud1, Fos, Sparc, Rpl23, Trnt1, Atp6ap2, Klf6, Ghdc, Btg2, Arhgap8, Ibsp, Slc7a7, Pkdcc, Slc2a2, Serpini2, LOC120101643, Sod1, Pip5k1c, Pon2, Man2a1, Mrpl15, Gc,
Orm1, Fahd2a, Fabp7, Mrps5, Zfp36, Ier2, Snrpel1, Shmt2, C9h2orf69, Pon1, Prkag1, Anp32a, Cd14, Glod5, Rps6, Pklr, Akr1c14, Rbm25l1, Perp, Plau, Grm7, Cfi, Ppm1f, Ldhal1, Gda,
Ddx24, Ndufb8, Creb1, Vipr1, Notch2, Gusb, Psma6, Nme3, Crem, Atp5mc3, S100b, Ifrd1, Uqcrh, Rps11, Ube2b, Nfe2l2, Mat1a, Mtch2, Cyp2c11, Fbxw5, Ppargc1a, Puf60, Dpys, Ugt2b15, Bckdhb,
Vrk3, Ccr5, Slc25a25, Mag, Hsbp1, Adamts1, Comt, Sec11c, Alpk3, Crot, Ubqln4, G6pc1

Down-regulated or lower (238):
Serpina3c, Aldh3a2, Rpl12, Trap1, Dynll1, Stac3, Pyroxd2, Vegfa, Srd5a1, Yipf5, Upb1, Lipc, Creg1, Slc38a3, C13h1orf115, Nipsnap3a, Cldn3, C1qb, Erlin1, Nsun2, Cpb2, Cox19, Enpep, Mtarc1, Gnpnat1,
Nme2, Rpl39, Slc66a2, Stat2, Pccb, Gamt, Sc5d, Serpina3n, Serping1, Serpina10, Crym, Dhtkd1, Mgst1, Txndc15, Rps15, Marchf6, Atp6v0b, Apoa5, Adi1, Vtn, Sdhb, Fcna, Mrps24, Rida, Rexo2,
Kdelr2, Mpc1, Atp5f1d, Trappc6a, Nipsnap1, Selenop, Tars1, Tmem134, Lcat, Ugp2, Gchfr, Gsta2, Dusp3, Tmbim6, Tgoln2, Psmc2, Cavin3, Prkd3, Gnmt, Apcs, Cuta, Nit2, Mrpl9, Pmvk, Hadh,
Tmem50a, Mvd, Rpl10, Ammecr1l, Tcp1, Lamtor2, Mvk, Tpt1, Hspa8, Hao2, Mgat4b, Slc22a18, Lypla1, Tmem223, Fcgrt, Ctdsp1, Tspan12, HSD3B, Ftcd, Rab11a, Psmb4, Klkb1, Tmem176a, Gsta3, Mpnd,
RGD1565157, Azgp1, Cyp2c22, Tmem53, Cyp51, Bnip3l, Carhsp1, Nit1, Tmt1a, Hspa5, Hspb8, Plbd2, Baat, Map2k5, Selenof, Swi5, C2, Apoa2, Mrps33, Grpel1, Rsrc2, Bkgd, Dnaja2, C10h5orf15, Sec23b,
Uqcrc2, Dcxr, Acly, C5l1, Lhpp, Echdc2, Aspg, Sar1b, Osgin1, Rarres2, Use1, Psme1, Glul, Pdia5, Nherf1, Grhpr, Papss2, Stard10, Ahcy, Ccdc126, Pdia3, Cyp3a23-3a1, Manf, Fndc3a, Hsd17b2,
Cebpa, Cbr4, Cmbl, Bsg, Cd302, Lamtor1, Mcee, Cdc50a, Aldh6a1, Acaa2, Hhex, Anapc11, Bri3, Cdh1, Mrpl32, Tst, Apoc1, Stt3b, Gjb1, Cideb, Ccl6, Cisd1, Pemt, Cth, Cd74,
Stbd1, Cib1, Amacr, Proc, Ndfip1, Eif5, Prodh2, Alad, Fmo5, Selenow, Gch1, Timm10, Hacl1, Pxmp2, Ethe1, Nr0b2, Itih4, Prph, Cyp2a2, Dpagt1, Yipf1, Csrp1, Cstb, Cdo1, Nlgn2,
Dpyd, Ltap1, Eci3, Uba2, Rnf19a, Mrpl41, Plg, Usp5, Atp5mc2, Cox7a2l, Creld2, Psmb7, Exosc4, Mrpl16, Tmed7, Rbis, Ei24, Gbe1, Eif4a1, Decr1, Acadm, Ndufs7, Tmem150a, Cxxc5, Cisd3,
Serp1, Rnf128, Sult1a1, Tmem205, Kat2b, Ctsf, Slc25a30, Cops4, Sult1e1, Gclm, Ppa1, Ugdh, Ubl3
